Organism: Rattus norvegicus
Source: Enrichr library TG GATES 2020
Set type: genes differentially expressed in rat or human cells and tissues after a compound
Resource: https://toxico.nibiohn.go.jp/english/

Genes (287):
2610008E11Rikl, Abcc3, Abcc4, Abhd2, Abhd8, Dap, Ackr3, Acsm3, Acyp1, Adh1c, Akr1b15, Akr7a3, Aldh1a1, Aldh1a7, Aldh1l1, Anxa1, Ap1s2, Por, Arhgap19, Asf1b, Atad2, Atp5if1, Atr, Aurka, Aurkb,
BCL2A1A, Bdh2, Bub1, Bub1b, Ca2, Ca3, Cacna1f, Camk2d, Capg, Cav2, Cavin3, Ccdc167, Ccl26, Ccna2, Ccnd1, Ccne1, Ccne2, Cd53, Cd68, Cdc20, Cdc45, Cdca2, Cdca3, Cdca5l1, Cdkn1a,
Cenpk, Cenpn, Cenpq, Cenpt, Cenpw, CGCT, Chaf1a, Chaf1b, Chd1l, Cib2, Cited2, Clec9a, Coa5, Col12a1, Coq10a, Cpne8, Creg1, Crem, Crip1, Ctf1, Ctps1, Cxcl10, Cxcl9, Cybb, Cyfip2,
Cyp2j3, Dcakd, Dhcr7, Dlgap1, Dmxl1, Dscc1, Dusp1, Ect2, Efna1, Efna5, Ephx1, Eri2, Esco2, Espl1, Evi2a, Evi2b, Ezh2, Fam72a, Fancb, Fcer1g, Fcgr1a, Fcna, Fen1, Fgf1, Fhl2,
Fmo1, Fpgt, Gas6, Gask1b, Gbp2, Gclc, Gclm, Gins1, Gins4, Gls, GM4961, Gmnn, Gnmt, Golt1a, Gpr108, Gpr19, Grem2, Gsr, Gsta3, Gstp1, H6pd, Haus4, Hmgcr, Hmmr, Hspa1a,
Igtp, Ildr2, Inhba, Isg15, Isyna1, Kdm7a, Kif20a, Kif20b, Kif22, Kifc1, Kntc1, Krt10, Lcn2, Lcp1, Cdk1, Lect2, Lgals3bp, Lgals9, Lgsn, Lig1, Lin9, Lmnb1, LOC100910973, LOC102555400, Lsm2,
Lyz2, Mad2l1, MCHM2, Mcm3, Mcm4, Mcm5, Mcm6, Mcm7, Mcrip2, Mdc1, Melk, Metrnl, Mgme1, Mgst2, Mis18a, Mix23, Mki67, Mmd, Mms22l, Mnd1, Mtap, Mup4l1, Mx1, Nap1l1, Ncapd2,
Ncaph, Ndc1, Nek1, Nqo1, Nr1i3, Nsd3, Nuf2, Nusap1, Oaf, Orc6, Pabpc4, Palm2akap2, Pbk, Pclaf, Pcna, Pcp4l1, Pdgfrb, Phgdh, Pilra, Pklr, Pla2g12a, Plek2, Plekhb1, Plk1, Plscr1,
Pmm1, Pmp22, Pola1, Pold1, Pold2, Pole, Pole2, Rpa2, Polr3g, Pou2f1, Ppp2r2a, Prkcb, Psat1, Psip1, Ptgr1, Ptpro, Rab32, Racgap1, Rad51b, Rb1, Rbl1, Rcan1, Rcn3, Rec114, Rfc3,
Rfc5, Rhbdd1, Rnf152, Rrm1, Rrp12, Rsu1, RT1-Da, RT1-S3, Rtp4, S100a6, Sema6a, Serpinb9, Sez6, Shcbp1, Ska1, Ska3, Slbp, Slc17a1, Slc17a3, Slc28a2, Slc34a2, Slc35e3, Slc3a1, Slc6a9, Slco1a6,
Slfn3, Slfn5, Smc2, Smc4, Smim1, Snrpa, Snrpa1, Snx10, Spc25, Spon2, Stac3, Stk4, Tacc3, Tbc1d31, Tcf19, Tfec, Thop1, Timeless, Tmbim7, Tnfaip3, Top2a, Trim37, Tubb5, Txnrd1, Ube2t,
Ugdh, Ugt2b1, Ugt2b7, Uhrf1, Vrk1, Wee1, Wwc2, Xcl1, Xiap, Zfp367, Zfp426, Zfp697

Gene set: 24hr propylthiouracil
